# BB-00-UK69_0.1uM

Organism: Homo sapiens
Source: Harmonizome dataset NIBR DRUG-seq U2OS MoA Box Gene Expression Profiles
Set type: drug perturbation
Association: gene-drug perturbation associations by differential expression of gene following drug perturbation
Measurement: gene expression by RNA-seq

Dose=0.1uM, Metyrapone, Cytochrome P450 CYP11B1 (Steroid 11-beta Hydroxylase) Inhibitors;Mineralocorticoid Receptor (MR) Antagonists;11-beta-Hydroxysteroid Dehydrogenase Type 1 (11beta-HSD1) Inhibitors targeting CYP11B1, HSD11B1, NR3C2 (Novartis, 4174)

Decreased expression (2):
G3BP2, SLC30A1

Link: https://pubchem.ncbi.nlm.nih.gov/compound/4174
